Organism: Homo sapiens
Source: Harmonizome dataset NIBR DRUG-seq U2OS MoA Box Gene Expression Profiles
Set type: drug perturbation
Association: gene-drug perturbation associations by differential expression of gene following drug perturbation
Measurement: gene expression by RNA-seq

Increased expression (7):
RPS29, RPL37, DISP3, RPS27, NME1, RPL38, LRCH2

Decreased expression (19):
RPL11 NFKBIA LRRC37B LYPD1 JTB RBPJ RRP1B RXYLT1 UBAP2 MEPCE LDLRAD4 PUM1 SAP30L RPS4X MLH1 DDX46 ALDH9A1 VPS33A CMTM3

Set: AD-31-PI82_1uM
Dose=1uM, 2-(benzyloxy)-5-(2-fluoropyridin-4-yl)-N-(pyridin-3-yl)benzamide, LRRK2 gene inhibitor targeting LRRK2 (Novartis, 68107965)
Link: https://pubchem.ncbi.nlm.nih.gov/compound/68107965
